# CPC006 HEC108 6H-curcumin-48.0

Organism: Homo sapiens
Source: Enrichr library LINCS L1000 Chem Pert
Set type: genes differentially expressed after treatment with a drug or compound
Resource: https://clue.io/

Up-regulated or higher (82):
- KRT10 (keratin 10)
- KDM4C (lysine demethylase 4C)
- DTNA (dystrobrevin alpha)
- KAT7 (lysine acetyltransferase 7)
- MEAK7 (MTOR associated protein MEAK7)
- SYNRG (synergin gamma)
- ASRGL1 (asparaginase and isoaspartyl peptidase 1)
- NR3C1 (nuclear receptor subfamily 3 group C member 1)
- NRIP3 (nuclear receptor interacting protein 3)
- CAPN10 (calpain 10)
- FBXL12 (F-box and leucine rich repeat protein 12)
- CAPRIN1 (cell cycle associated protein 1)
- APLP1 (amyloid beta precursor like protein 1)
- ADD3 (adducin 3)
- CREM (cAMP responsive element modulator)
- IFNA2 (interferon alpha 2)
- NPBWR2 (neuropeptides B and W receptor 2)
- NR0B2 (nuclear receptor subfamily 0 group B member 2)
- INVS (inversin)
- EHD3 (EH domain containing 3)
- RNF34 (ring finger protein 34)
- PTK2B (protein tyrosine kinase 2 beta)
- CEP85 (centrosomal protein 85)
- ZBTB24 (zinc finger and BTB domain containing 24)
- ATF7IP (activating transcription factor 7 interacting protein)
- NPHS2 (NPHS2 stomatin family member, podocin)
- WASHC3 (WASH complex subunit 3)
- CDC45 (cell division cycle 45)
- CMAS (cytidine monophosphate N-acetylneuraminic acid synthetase)
- HAVCR1 (hepatitis A virus cellular receptor 1)
- PTMA (prothymosin alpha)
- CALU (calumenin)
- PRY (PTPN13 like Y-linked)
- IPO7 (importin 7)
- ITGB4 (integrin subunit beta 4)
- UBQLN2 (ubiquilin 2)
- SYNGR3 (synaptogyrin 3)
- DICER1 (dicer 1, ribonuclease III)
- CYP51A1 (cytochrome P450 family 51 subfamily A member 1)
- PPP1R7 (protein phosphatase 1 regulatory subunit 7)
- LONP2 (lon peptidase 2, peroxisomal)
- ESR1 (estrogen receptor 1)
- HEXIM1 (HEXIM P-TEFb complex subunit 1)
- CACNA1I (calcium voltage-gated channel subunit alpha1 I)
- C5 (complement C5)
- PAX4 (paired box 4)
- EN1 (engrailed homeobox 1)
- ABI2 (abl interactor 2)
- BMAL1 (basic helix-loop-helix ARNT like 1)
- ATP6V0C (ATPase H+ transporting V0 subunit c)
- IL17RC (interleukin 17 receptor C)
- LHX1 (LIM homeobox 1)
- PLCE1 (phospholipase C epsilon 1)
- RFPL1S (RFPL1 antisense RNA 1)
- CMPK1 (cytidine/uridine monophosphate kinase 1)
- TADA3 (transcriptional adaptor 3)
- NR0B1 (nuclear receptor subfamily 0 group B member 1)
- SIGLEC8 (sialic acid binding Ig like lectin 8)
- CLCNKB (chloride voltage-gated channel Kb)
- EGLN1 (egl-9 family hypoxia inducible factor 1)
- AQP1 (aquaporin 1 (Colton blood group))
- ARHGAP35 (Rho GTPase activating protein 35)
- CPNE3 (copine 3)
- FAM53B (family with sequence similarity 53 member B)
- IL16 (interleukin 16)
- CYCS (cytochrome c, somatic)
- EDA (ectodysplasin A)
- CD164 (CD164 molecule)
- FGF14 (fibroblast growth factor 14)
- APLNR (apelin receptor)
- PROM1 (prominin 1)
- HSP90B1 (heat shock protein 90 beta family member 1)
- ZNF586 (zinc finger protein 586)
- KCNQ2 (potassium voltage-gated channel subfamily Q member 2)
- PTPN14 (protein tyrosine phosphatase non-receptor type 14)
- PARD3 (par-3 family cell polarity regulator)
- CCL25 (C-C motif chemokine ligand 25)
- HSPH1 (heat shock protein family H (Hsp110) member 1)
- NPHS1 (NPHS1 adhesion molecule, nephrin)
- TRPM3 (transient receptor potential cation channel subfamily M member 3)
- CAPN1 (calpain 1)
- MYO10 (myosin X)

Down-regulated or lower (35):
- AARSD1 (alanyl-tRNA synthetase domain containing 1)
- ACO2 (aconitase 2)
- ALOX5AP (arachidonate 5-lipoxygenase activating protein)
- ARID5B (AT-rich interaction domain 5B)
- ARTN (artemin)
- ASGR2 (asialoglycoprotein receptor 2)
- BABAM2 (BRISC and BRCA1 A complex member 2)
- CHIC2 (cysteine rich hydrophobic domain 2)
- CTAGE11P (CTAGE family member 11, pseudogene)
- CYBB (cytochrome b-245 beta chain)
- CYFIP2 (cytoplasmic FMR1 interacting protein 2)
- DAXX (death domain associated protein)
- DHRS2 (dehydrogenase/reductase 2)
- DHRS7B (dehydrogenase/reductase 7B)
- DPT (dermatopontin)
- DSCR4 (Down syndrome critical region 4)
- EGFR (epidermal growth factor receptor)
- FDFT1 (farnesyl-diphosphate farnesyltransferase 1)
- FKBP4 (FKBP prolyl isomerase 4)
- GNAI2 (G protein subunit alpha i2)
- GPAA1 (glycosylphosphatidylinositol anchor attachment 1)
- HNRNPA3 (heterogeneous nuclear ribonucleoprotein A3)
- JMJD6 (jumonji domain containing 6, arginine demethylase and lysine hydroxylase)
- KLHL20 (kelch like family member 20)
- LINC00574 (long independently transcribed non-coding RNA 574)
- MSH6 (mutS homolog 6)
- NCK2 (NCK adaptor protein 2)
- NUP93 (nucleoporin 93)
- SCAND1 (SCAN domain containing 1)
- SGF29 (SAGA complex associated factor 29)
- SKP1 (S-phase kinase associated protein 1)
- SPAG7 (sperm associated antigen 7)
- STAT3 (signal transducer and activator of transcription 3)
- TGFBR2 (transforming growth factor beta receptor 2)
- TNFRSF4 (TNF receptor superfamily member 4)
